Organism: Homo sapiens
Source: CM4AI KOLF21J CRISPRi Gene Perturbation Atlas, Harmonizome

Up-regulated genes (236):
SWSAP1 TRIM37 GFOD2 CENPT GMFG KLHDC1 COL6A5 PLXNB2 HSD17B6 DGAT2L6 SLIT1 RBBP7 CCL25 SDR42E1 RFX7 FGD4 NPIPA9 PROK2 BAHCC1 PNMA8B PLAAT2 RSU1 ASIC4 FAM81B TMEM88
SERPINB3 PIM2 ANXA8 GIMAP4 UCN PRPH2 GBX1 DOK7 GABRD SLC36A3 FAM186A DMRTA2 STMND1 C2CD4D LIX1 EFHD1 COG2 NMUR1 SMIM47 FAM163A WNT9B QSER1 TRDN SPINK13 IFT43
MACROH2A1 SLC26A3 NOL3 CLCNKA IRF8 GSG1L KCNJ12 NFASC UBR1 REN CSAG3 LBP SLC15A5 DLK2 MFSD6L TAF1D SIGLEC11 MYADML2 TAS2R31 ZFP92 ZBTB42 CYB561 VN1R1 RDX PAPOLB
ADRA1B KCNRG AMBP GATA4 TMED1 PKP1 DECR1 ABCG5 MEF2D CMPK2 MRPL49 GOLPH3L RPA2 CHRM1 MLN B3GNT6 TNFRSF10A CTAGE15 GABRR3 IKZF4 SGCA FAM9B MCF2L NRN1 CST11
SLC5A7 F10 OSBPL7 BAIAP3 UBE2L5 KCNA7 MS4A2 IL17D OCIAD1 ALDH3A1 PDF TAS2R3 GDF6 PNCK EBF3 GCNT1 TRPM8 AQP6 IRX3 FPR1 LTB4R IMPG2 DYNAP CSNK2A2 STRIT1
HTR3E ATP2B3 LIPJ ATG12 OR8D4 PTTG2 LRRC56 TEX53 FAM167B ROPN1B MROH2A MDGA1 CEMP1 MSMP SLC6A18 MUC16 PNPLA1 MUSTN1 GPR6 TMSB4X ELAVL3 ZNF835 ASCL3 CPLX1 PCDHB10
TSSK4 CSRP3 GOLGA2 FZD1 MAGEE1 NSG2 KLHL1 GNPDA2 APLNR FRZB NUDT22 TMCO2 MSANTD7 PAX5 HRH4 HK3 ANGPTL3 RND3 PNMA8A H3C3 FZD2 AMDHD1 ASPA ASS1 ZNF567
SP140L NREP NFAM1 HTR1E AMER2 KLK14 SELP TSLIG3A PCSK4 FGF6 CCDC68 MUC6 TIMM50 GPX5 TUBA3D IMPA1 MUC20 BTBD16 ADRA1A RMDN3 CCER2 PLAUR GDF9 ATXN7L3 PXK
CCDC138 KRTAP5-10 CLDN24 MANF TMEM59 PEAR1 DEPDC4 GDA TTLL8 H2AP SLC22A11 GNG8 LRRC31 ADPGK CBLN3 SLC25A41 EEF1AKMT3 LAPTM5 PNLIPRP2 NIN EPHB3 GPRASP3 PRELP NR1H4 SART3
C9orf152 GRM3 TAS2R13 CATSPERZ GLOD5 PXDC1 FNDC11 UFC1 KLHL29 TMPRSS5 FYCO1

Silenced gene: MAP2K7
